# BRD-K20285085_fostamatinib_A549_24_h_1.11_um

Organism: Homo sapiens
Source: Harmonizome dataset LINCS L1000 CMAP Signatures of Differentially Expressed Genes for Small Molecules
Set type: small molecule perturbation
Association: gene-small molecule associations by differential expression of gene following small molecule perturbation
Measurement: gene expression by L1000 assay

Increased expression (28):
ARG2 1060P11.3 EFEMP1 PLCB4 SNX10 ARAP2 ATRX CCN1 DMXL2 TCL1A ABAT ESF1 NELL2 KRT15 DKK3 MT1H NFATC3 MYBL1 EGR1 CCL5 TGFA TNPO1 MT1X IGHM AURKA
ABCC5 FOS RELB

Decreased expression (71):
- TFAP2B (transcription factor AP-2 beta)
- MGP (matrix Gla protein)
- MXI1 (MAX interactor 1, dimerization protein)
- RARRES1 (retinoic acid receptor responder 1)
- TIAM1 (TIAM Rac1 associated GEF 1)
- ALOX5 (arachidonate 5-lipoxygenase)
- TNFAIP6 (TNF alpha induced protein 6)
- CD200 (CD200 molecule)
- SRSF6 (serine and arginine rich splicing factor 6)
- HOXC6 (homeobox C6)
- MAPT (microtubule associated protein tau)
- SVIL (supervillin)
- CRIP1 (cysteine rich protein 1)
- UBE2A (ubiquitin conjugating enzyme E2 A)
- PRPF4 (pre-mRNA splicing tri-snRNP complex factor PRPF4)
- GATM (glycine amidinotransferase)
- AGT (angiotensinogen)
- THBS2 (thrombospondin 2)
- ANXA4 (annexin A4)
- LAMP5 (lysosome associated membrane protein 5)
- SLC47A1 (solute carrier family 47 member 1)
- PSPH (phosphoserine phosphatase)
- TMEM38B (transmembrane protein 38B)
- UBE2C (ubiquitin conjugating enzyme E2 C)
- CALD1 (caldesmon 1)
- CD58 (CD58 molecule)
- UCP2 (uncoupling protein 2)
- CXCL8 (C-X-C motif chemokine ligand 8)
- PI3 (peptidase inhibitor 3)
- HES1 (hes family bHLH transcription factor 1)
- DEPTOR (DEP domain containing MTOR interacting protein)
- GULP1 (GULP PTB domain containing engulfment adaptor 1)
- PKIG (cAMP-dependent protein kinase inhibitor gamma)
- SNAP25 (synaptosome associated protein 25)
- FABP7 (fatty acid binding protein 7)
- PLAT (plasminogen activator, tissue type)
- COL1A2 (collagen type I alpha 2 chain)
- IDH1 (isocitrate dehydrogenase (NADP(+)) 1)
- WFDC2 (WAP four-disulfide core domain 2)
- PLSCR4 (phospholipid scramblase 4)
- B4GALT5 (beta-1,4-galactosyltransferase 5)
- H4C3 (H4 clustered histone 3)
- VCAM1 (vascular cell adhesion molecule 1)
- CDK1 (cyclin dependent kinase 1)
- F2RL1 (F2R like trypsin receptor 1)
- LGALS3 (galectin 3)
- PTGIS (prostaglandin I2 synthase)
- IFITM2 (interferon induced transmembrane protein 2)
- TOP2A (DNA topoisomerase II alpha)
- TMC5 (transmembrane channel like 5)
- WEE1 (WEE1 G2 checkpoint kinase)
- IFI6 (interferon alpha inducible protein 6)
- PEG10 (paternally expressed 10)
- CDKN1C (cyclin dependent kinase inhibitor 1C)
- CCNF (cyclin F)
- SERPINB1 (serpin family B member 1)
- RNASE4 (ribonuclease A family member 4)
- TNC (tenascin C)
- NREP (neuronal regeneration related protein)
- MDK (midkine)
- PRPS2 (phosphoribosyl pyrophosphate synthetase 2)
- CITED1 (Cbp/p300 interacting transactivator with ED-rich tail 1)
- ABLIM1 (actin binding LIM protein 1)
- CKAP4 (cytoskeleton associated protein 4)
- VCAN (versican)
- PLAC8 (placenta associated 8)
- SGCE (sarcoglycan epsilon)
- PLAAT4 (phospholipase A and acyltransferase 4)
- ZDHHC6 (zDHHC palmitoyltransferase 6)
- TACSTD2 (tumor associated calcium signal transducer 2)
- TOPBP1 (DNA topoisomerase II binding protein 1)
